# Cytarabine_NCI-H1573

Organism: Homo sapiens
Source: Harmonizome dataset Tahoe Therapeutics Tahoe 100M Perturbation Atlas
Set type: drug perturbation
Association: gene-drug perturbation associations by differential expression of gene following drug perturbation
Measurement: gene expression by RNA-seq

Cytarabine perturbation in NCI-H1573 cell line (Tahoe Therapeutics)

Increased expression (100):
NAMPT, CYP24A1, LAMC2, FHIP1A, PTGS2, ADAM17, EGFR, SEMA4B, NGLY1, LRP1B, LAMB3, ARGLU1, ATP13A3, PGK1, TBC1D22A, ROBO1, CAMTA1, ELL2, RICTOR, ZFAND3, RBPJ, BZW1, RPS6KA3, ANKRD10, PTPRJ,
CXCL8, RNF19A, SOD2, UBA6, ANKRD12, USP9X, RNF145, LANCL2, TNFAIP8, BRWD3, FAM13A, YEATS2, DENND4A, ZNF292, TPD52, NRIP1, SAMD4A, ARRDC3, TES, LAMA4, MARK3, RAB27B, GCLC, ZFAND6, KCMF1,
ITSN2, TMEM165, PPP2R2A, RNF24, IFNAR2, IFNGR2, FGD6, SLMAP, DTNA, OGA, UVRAG, ARFGEF2, CDKN2A, BIRC3, GSK3B, MAP3K4, ZMYND8, PPFIA1, HELZ, VEZT, KIAA1217, RAP1B, SMURF1, ATP1B1, ABTB2,
PRRC2C, TMEM41B, NCKAP1, FOXJ3, ESCO1, SLC11A2, KMT2E, BMAL2, TMEM45B, KDM6A, SRRM2, UBE2O, SBF2, GPAT3, PTPN12, WDR26, MXD1, OFD1, BTAF1, NPC1, FBXL5, TBK1, CAB39, OTUD7B, TM9SF2

Decreased expression (100):
GAPDH, ERO1A, HSP90B1, ASPH, LOC112694756, PKM, MCL1, SEMA3C, TXNRD1, TMSB10, INTS6, MKI67, PABPC1, DDX17, ARIH1, CEACAM6, DSCAM, LMO7, MYOF, BRD2, LDHA, CANX, HDLBP, PDLIM5, FTL,
AGAP1, RPLP1, HSPA5, ENO1, PHLDA1, ZSWIM6, PTMA, NDRG1, GRAMD1B, ASH1L, FTH1, ACTG1, THSD4, P4HA1, MT2A, PRKCA, MAML3, PDE4D, KRT8, SEC61G, CAV1, HNRNPA2B1, POTEF, DOCK5, TPT1,
PCBP2, H1-0, UBC, EGR1, AGO2, HERC4, HYOU1, UGDH, PHLDB2, NR4A1, USP53, JMJD1C, RPS3, RIMS2, S100A10, RPS24, PPP6R3, MORF4L2, SLC9D1, EXT1, PAPOLA, EIF4G2, RPL35A, GOLGB1, CPE,
HOMER1, DNAJC3, CST3, NFKBIA, AREG, EIF4A2, KRT7, NABP1, VCL, MAP7, CNOT1, CCND1, MKNK2, RPL19, UGGT2, NR4A2, NTSR1, AHNAK, SLC7A11, RPS8, ATP2B1, ARL6IP1, IGF1R, CAV2, HSP90AA1
